CPC006 THP1 6H-BRD-K37865504-10.0
Homo sapiens, Enrichr library LINCS L1000 Chem Pert

Set type: genes differentially expressed after treatment with a drug or compound
Resource: https://clue.io/

Up-regulated or higher (159):
AAGAB, AASS, ABCB4, ABLIM1, ACAN, ADAP2, ADAT1, ADCYAP1, ADGRE5, ADH5, ADK, ADSL, AIRIM, AK2, AKR1C2, ALOX5AP, ALX3, AMACR, AMDHD2, ANKMY1, ANKRA2, APLNR, APMAP, APOE, AQP7,
ART1, ATF1, ATF4, ATN1, ATXN10, AURKB, BBX, BHLHE40, BIRC3, C1orf54, C2CD2L, CACNB2, CACNG5, CADM4, CAPRIN1, CARMIL1, CCDC22, CCND2, CCNO, CCT8L2, CCZ1, CDC14A, CDC42EP4, CDC45, CDHR1,
CEP76, CETN1, CFH, CGGBP1, CHEK1, CHMP1B, CLDN7, CLEC4A, CLIP1, CNOT6, COIL, COL4A3, COMMD8, COPS3, COX7C, CPA2, CRIPT, CT62, CTBP1, CTSS, DDB1, DKC1, DKK3, DLEC1, DNAJC1,
DNAJC6, DNMT3L, DOCK6, DPM2, DPT, EAF2, EDA, EDEM3, EDRF1, EGFR, EIF2D, EIF4G3, ELAVL1, ELP3, EMC7, EPHA3, ERAP1, ERG, ERLIN1, ESR1, ETV2, F7, FAM149B1, FBXO9, FN1,
GAA, GLUL, GRK6, GTF2H3, GYS1, HEMK1, HIGD1B, HNRNPH3, HOMER2, HRC, HTR5A, HUS1, ITGB3, ITM2B, JPT2, KANSL2, KCNQ3, KIF18B, LAP3, MTHFD2, MYO10, NAP1L1, NOSIP, NR2F6, NTRK2,
ODR4, OGT, OXA1L, P4HA2, PIH1D1, PKP3, PMM2, PMPCA, PNLIPRP2, PPP1R17, PPP6R1, PSMD9, PTGDR, PTK2B, RABL6, RARB, REG1CP, RFC2, RNH1, SMC1A, SORBS3, SPACA9, ST3GAL6, SYK, SYNGR3,
TAF1A, TLCD3A, TMEM50A, TP53, VWA7, ZSCAN5A, ZSWIM1, ZWILCH, ZWINT

Down-regulated or lower (114):
- GNG5 (G protein subunit gamma 5)
- MICALL1 (MICAL like 1)
- SHLD2 (shieldin complex subunit 2)
- B4GALT4 (beta-1,4-galactosyltransferase 4)
- F2R (coagulation factor II thrombin receptor)
- SERPINA6 (serpin family A member 6)
- CTTN (cortactin)
- BMAL1 (basic helix-loop-helix ARNT like 1)
- ARF1 (ARF GTPase 1)
- ASF1A (anti-silencing function 1A histone chaperone)
- ATP2C1 (ATPase secretory pathway Ca2+ transporting 1)
- TMEM242 (transmembrane protein 242)
- CPEB1 (cytoplasmic polyadenylation element binding protein 1)
- RPL39L (ribosomal protein L39 like)
- IER3 (immediate early response 3)
- HAND2 (heart and neural crest derivatives expressed 2)
- FLNB (filamin B)
- BCAT1 (branched chain amino acid transaminase 1)
- ZMYM2 (zinc finger MYM-type containing 2)
- CAST (calpastatin)
- DUSP7 (dual specificity phosphatase 7)
- TIMM9 (translocase of inner mitochondrial membrane 9)
- FGFR3 (fibroblast growth factor receptor 3)
- CRISP3 (cysteine rich secretory protein 3)
- CCL18 (C-C motif chemokine ligand 18)
- IFFO1 (intermediate filament family orphan 1)
- ETV6 (ETS variant transcription factor 6)
- HOXA10 (homeobox A10)
- COL4A6 (collagen type IV alpha 6 chain)
- GRAMD4 (GRAM domain containing 4)
- CDC42EP2 (CDC42 effector protein 2)
- FOLR1 (folate receptor alpha)
- EPO (erythropoietin)
- EFCAB14 (EF-hand calcium binding domain 14)
- GATA3 (GATA binding protein 3)
- NUP62 (nucleoporin 62)
- EPHX2 (epoxide hydrolase 2)
- ACOT7 (acyl-CoA thioesterase 7)
- FLJ11292
- TFCP2 (transcription factor CP2)
- SKIC2 (SKI2 subunit of superkiller complex)
- GARS1 (glycyl-tRNA synthetase 1)
- NRAS (NRAS proto-oncogene, GTPase)
- GNA12 (G protein subunit alpha 12)
- TNIP1 (TNFAIP3 interacting protein 1)
- IDH2 (isocitrate dehydrogenase (NADP(+)) 2)
- EYA2 (EYA transcriptional coactivator and phosphatase 2)
- FLI1 (Fli-1 proto-oncogene, ETS transcription factor)
- GOLGB1 (golgin B1)
- SMARCC1 (SWI/SNF related BAF chromatin remodeling complex subunit C1)
- HAUS5 (HAUS augmin like complex subunit 5)
- COBLL1 (cordon-bleu WH2 repeat protein like 1)
- AGER (advanced glycosylation end-product specific receptor)
- ETF1 (eukaryotic translation termination factor 1)
- GAR1 (GAR1 ribonucleoprotein)
- CAPN2 (calpain 2)
- LARP1 (La ribonucleoprotein 1, translational regulator)
- ADK (adenosine kinase)
- PAICS (phosphoribosylaminoimidazole carboxylase and phosphoribosylaminoimidazolesuccinocarboxamide synthase)
- ALPK1 (alpha kinase 1)
- NIPSNAP2 (nipsnap homolog 2)
- BTG4 (BTG anti-proliferation factor 4)
- ACRV1 (acrosomal vesicle protein 1)
- CDK7 (cyclin dependent kinase 7)
- COASY (Coenzyme A synthase)
- LMF2 (lipase maturation factor 2)
- DVL1 (dishevelled segment polarity protein 1)
- CPE (carboxypeptidase E)
- SLITRK2 (SLIT and NTRK like family member 2)
- HIF1AN (hypoxia inducible factor 1 subunit alpha inhibitor)
- PAIP1 (poly(A) binding protein interacting protein 1)
- JADE2 (jade family PHD finger 2)
- SCRN1 (secernin 1)
- ATP5F1C (ATP synthase F1 subunit gamma)
- TRAPPC13 (trafficking protein particle complex subunit 13)
- ST6GAL1 (ST6 beta-galactoside alpha-2,6-sialyltransferase 1)
- MRPL19 (mitochondrial ribosomal protein L19)
- DPP6 (dipeptidyl peptidase like 6)
- ASB4 (ankyrin repeat and SOCS box containing 4)
- CCNF (cyclin F)
- GART (phosphoribosylglycinamide formyltransferase, phosphoribosylglycinamide synthetase, phosphoribosylaminoimidazole synthetase)
- TDRD3 (tudor domain containing 3)
- RXYLT1 (ribitol xylosyltransferase 1)
- AGFG2 (ArfGAP with FG repeats 2)
- HGFAC (HGF activator)
- TMEM267 (transmembrane protein 267)
- GRM2 (glutamate metabotropic receptor 2)
- B3GNT3 (UDP-GlcNAc:betaGal beta-1,3-N-acetylglucosaminyltransferase 3)
- BLTP2 (bridge-like lipid transfer protein family member 2)
- DRC4 (dynein regulatory complex subunit 4)
- GABPB1 (GA binding protein transcription factor subunit beta 1)
- EGR1 (early growth response 1)
- SMNDC1 (survival motor neuron domain containing 1)
- TRMT13 (tRNA methyltransferase 13)
- CYP1A1 (cytochrome P450 family 1 subfamily A member 1)
- CELF1 (CUGBP Elav-like family member 1)
- GAD1 (glutamate decarboxylase 1)
- DCK (deoxycytidine kinase)
- DICER1 (dicer 1, ribonuclease III)
- AMACR (alpha-methylacyl-CoA racemase)
- GNL3L (G protein nucleolar 3 like)
- ABHD2 (abhydrolase domain containing 2, acylglycerol lipase)
- AGFG1 (ArfGAP with FG repeats 1)
- GABRE (gamma-aminobutyric acid type A receptor subunit epsilon)
- PODNL1 (podocan like 1)
- PSMG1 (proteasome assembly chaperone 1)
- CORIN (corin, serine peptidase)
- C14orf93 (chromosome 14 open reading frame 93)
- PPIL2 (peptidylprolyl isomerase like 2)
- CRK (CRK proto-oncogene, adaptor protein)
- BZW1 (basic leucine zipper and W2 domains 1)
- GZMM (granzyme M)
- IMPG1 (interphotoreceptor matrix proteoglycan 1)
- DKC1 (dyskerin pseudouridine synthase 1)
